Organism: Homo sapiens
Source: Enrichr library LINCS L1000 Chem Pert Consensus Sigs
Set type: genes differentially expressed after treatment with a drug or compound
Resource: https://maayanlab.cloud/sigcom-lincs/#/Download

Up-regulated or higher (247):
ACTA1 ADAM19 ADGRE5 ADIPOR2 ADSL AEBP1 ALOX5 AMIGO2 AMPD1 ANXA10 AP1S2 APOB APOBEC3A AQP1 ARNT2 ASPN ATAD2 AURKB AXL AZU1 BCAR3 BGN BID C4BPA C9
CA2 CACYBP CAPRIN2 CASP2 CBX1 CCL8 CCND2 CCR1 CCR2 CD40 CD44 CD55 CD99 CDCA3 CENPF CENPX CFD CHST15 CISH CIT CLC CNIH4 COL10A1 COL1A2 COL2A1
COL4A5 COL4A6 COL5A1 COL5A2 CPE CPS1 CTSE CXCL10 CXCL11 CXCL9 CYBB DAXX DEPP1 DESI1 DPYSL3 DSE DTL EFEMP1 EGLN3 ELANE EMP3 ESR1 EXO1 EXOC5 EXOSC5
F13A1 F5 FABP4 FANCA FBN1 FBP1 FBXO21 FCGR2A FCGR2B FCGR2C FCGR3B FGFR2 FGL2 FKBP4 FLI1 FN1 FOXG1 FTO FTSJ3 GALNT6 GART GASK1B GBP1 GBP2 GIMAP4
GINS2 GSTM3 HAT1 HELLS HLA-DQB1 HMBS HMGN5 IFI44L IFIT1 IKZF1 IMP4 INHBA INHBB INPP5A ITGA6 ITGAM JPT1 KIF14 KIF15 KNTC1 LAMA3 LAPTM5 LEF1 LGALS4 LMCD1
LOXL2 LPL LRRC15 LRRC17 LYZ MAP3K7CL MARCO MBOAT2 MCM3 MCM5 MCM6 MEF2C MICAL2 MMP11 MN1 MRC2 MRPL12 MRPS16 MRPS7 MSR1 MTHFD1 MYBL1 MYBL2 MYBPC1 MYH10
MYH2 MYL2 MYO1B MZB1 NCAPG NETO2 NME1 NNMT NPY1R NREP NUDT1 NUP85 NUSAP1 NUTF2 OAS3 OIP5 ORC1 PFKFB3 PFKL PFKM PLCXD1 PLEKHA5 PLEKHM1 PNO1 POLE2
POLR3E POLR3K PON3 PRMT5 PRRX1 PSMC3 PWP2 RAB1A RAC2 RALB RBX1 RNASE2 RPA3 RPL10 RRM2 RSAD2 RUFY2 RUVBL1 SCGB1D2 SCGB2A2 SDC1 SEC14L1 SERPINA1 SHC1 SIRT3
SLC16A1 SLC19A1 SLC20A1 SLC24A3 SLC39A14 SLC43A3 SLC7A5 SLCO4A1 SMAD1 SNRNP25 SNX10 SPP1 SRM SRSF1 SSBP2 STAG3 STC1 STK10 TAGLN TAL1 TEAD4 TENT4A TERF2 TFAP2A TFF2
TFR2 TGFB1 TGFBI THBS2 THY1 TIMP1 TLR1 TLR2 TLR4 TMPRSS3 TNFAIP6 TNNT1 TPM2 TTLL12 TUBGCP4 UGT2B15 USP15 USP7 VNN1 XAF1 XPO7 ZWINT

Down-regulated or lower (247):
ABCB1, ABHD6, ACSF2, ADAT1, ADGRL2, AGAP1, AHNAK2, AHR, AKAP12, ALDOC, AMACR, AOC1, APOE, ARL8B, ARMCX1, ASS1, ATF3, ATP6V0E2, ATP6V1G1, ATP6V1H, AVL9, BAMBI, BAX, BCL3, BEX4,
BIN1, BMP4, BMP7, BTG2, CAMLG, CCDC28A, CCN3, CCNB1IP1, CCNG1, CCNG2, CD177, CD46, CDH3, CDKN1A, CFB, CHGB, CHRDL1, CHRNA3, CITED2, CLCA4, CLDN3, CLDN7, CLDN8, COG7, COL14A1,
COX5A, CRYAB, CRYL1, CTBS, CTSD, CTSH, CXADR, CXCL13, CXCL2, CXCL3, CXCL8, DBI, DCPH1, DDAH1, DDIT3, DDIT4, DEPTOR, DHTKD1, DLD, DNAJB2, DNAJB9, DNAJC6, DSP, DUSP2, DUSP5,
EDEM1, EDN3, EML2, ENPP2, ERLIN2, EYA2, FAM171A1, FBXL12, FOXC1, FTH1, FUCA1, FXYD3, FZD6, GABARAPL1, GALNT1, GALNT11, GALNT3, GDF15, GEM, GNAI1, GNAS, GNPDA1, GOLGA8H, GPM6B, GPNMB,
GPR137B, GPR143, GSDME, GYPC, HLA-A, HLA-DQA1, HMGCS1, HMOX1, HOXB13, HPGD, HSPA1A, HSPA2, HSPB1, HTATIP2, IDI1, IER5, IGFBP4, INSIG1, INSM1, IRS2, JUNB, JUND, KIF1A, KLF5, KLHL24,
KLK2, KLK3, KRCC1, KRT7, LACTB2, LAMP3, LBH, LCN2, LGMN, LITAF, LPAR1, LSS, LYN, MAB21L1, MAB21L2, MAFF, MAN1C1, MAPT, MARCKSL1, MCOLN1, MDK, MID1, MOAP1, MPPED2, MSRA,
MYCL, NAGLU, NDFIP1, NDRG1, NDUFA3, NEBL, NEU1, NME5, NOP53, NPC2, NPR3, NR2F1, NRCAM, NYNRIN, OLFML2A, OPTN, PABPC3, PAGE4, PAQR6, PARM1, PCP4, PEG3, PENK, PEPD, PERP,
PHACTR1, PHYH, PLA2G2A, PLEKHA4, PLEKHJ1, PLPP1, PNKP, PRUNE2, PTGDS, PTGER4, PTGES, PTN, PTP4A1, PTX3, RAD23B, RARRES1, RBM47, RELB, RELN, RGS1, RIMS2, RND3, RNF167, RPL36, RPS27L,
RRAGC, RRAGD, SATB2, SC5D, SCPEP1, SEMA3B, SERPINB2, SKAP2, SLC17A5, SLC22A3, SLC35D2, SLC4A4, SMPDL3A, SNRPD2, SOSTDC1, SQSTM1, ST6GALNAC2, STMN2, STX3, TACSTD2, TARBP1, TARP, TBX3, TFPI, TGM2,
TM7SF2, TMEM176A, TMEM38B, TNFAIP3, TOX, TPD52L1, TPP1, TRAF4, TRAPPC6A, TSPAN1, TXN, TYRP1, UCHL1, VAPA, VAT1, VWA5A, WFDC1, WFDC2, ZBTB10, ZMAT3, ZNF91, ZSCAN18

Gene set: Efaproxiral
